# CPC012 VCAP 24H-BRD-K72264770-10.0

Organism: Homo sapiens
Source: Enrichr library LINCS L1000 Chem Pert
Set type: genes differentially expressed after treatment with a drug or compound
Resource: https://clue.io/

Up-regulated or higher (8):
ATN1, ATP6V0C, CNOT4, H4C4, LDAH, NRSN2, NRTN, RECK

Down-regulated or lower (11):
- ADCK2 (aarF domain containing kinase 2)
- CALU (calumenin)
- GATA3 (GATA binding protein 3)
- NPEPL1 (aminopeptidase like 1)
- POLR1HASP (POLR1H antisense, pseudogene)
- RPA1 (replication protein A1)
- RREB1 (ras responsive element binding protein 1)
- ZNF839 (zinc finger protein 839)
- ZNF84 (zinc finger protein 84)
- ZNRF4 (zinc and ring finger 4)
- ZP2 (zona pellucida glycoprotein 2)
